Organism: Homo sapiens
Source: Enrichr library RummaGEO DrugPerturbations 2025
Set type: genes differentially expressed after treatment with a drug or compound
Resource: https://rummageo.com/

Up-regulated or higher (1285):
ADAMTS6 CLCA2 WWC2 MAFA GRB7 ARMS2 ABHD12B PTPN21 ZNF701 EDA2R GPR157 PCSK5 LAMB3 DENND11 KCNH6 PAFAH1B2 ANKRD28 PGPEP1 GNG4 TMPRSS11F SLC2A3 NDRG2 SQSTM1 CARD9 MED10
TRMT6 MUC15 P2RY6 ZNF722 ZBTB44 DUSP16 SPPL2B WNT10B CDKN2D IPMK GPRC5A GRM4 FBXO46 ELAVL2 ATAD3C ASPA SMIM24 COL3A1 EPAS1 CHMP1A IFNLR1 AXIN2 SAP30L FOXI3 ZFP91
LRRC58 CSRNP1 ZNF540 FGFR3 TCIM BASP1 LLGL2 SPINK4 BNIP3L UBE2H PLEKHA2 IP6K3 ZNF850 LZIC COL6A1 SLC22A2 GSAP CYP2S1 SWAP70 INHBA ZNF585B HTR2B CCL26 TOX SPAG8
EPS8L2 KLHL24 CERS1 SORBS1 AP2M1 TES PHLDB3 SMARCC2 FAM107B CLTB SERTAD2 SPOCK2 UGT2B7 NHERF2 NUDT15 XAGE3 NRDE2 CCNE2 HES4 MAPK11 NFIB SCPEP1 FOXO3B TNF RNF24
SMARCA1 KIAA0930 TMPRSS13 UBQLN4 ENTPD1 CACNG8 SPTAN1 ITPRID2 CDKL5 CPNE2 GLCCI1 SPRY4 UBL3 MROH6 RB1 TSC1 CXCR2 NPTX1 ZBTB10 PLEKHG5 BMP7 APOBEC3H DHX38 PRRG4 LILRA4
SLC16A6 DBN1 JARID2 DHX40 SRPK1 PAQR6 ANKRD55 RSPH10B2 TRIM55 SPTBN1 HOGA1 S100A14 TPST2 KCNMB4 TMEM161B AKAP8 SLC9B2 JMJD6 WTIP CYP2W1 MUC4 PDE8B HAGHL SERINC5 CDH15
COL5A2 PKD1L1 SORL1 TIMP4 B4GALT6 MAP1LC3B PLAC9 EPHA4 TXNRD1 PRRG1 ZNF577 S100P HIPK3 CCDC28A SYNPO GADD45G CDC42BPG TUBB2A ERVV-1 GABARAPL1 CPEB4 YBX3 USP49 ARIH1 SLC6A2
OLAH LRP10 YPEL5 GPX2 CCNYL1 DDR1 NDUFA2 EGFR CPB2 AAMP GPR3 BTG2 SPNS3 MED19 ZNF200 ISYNA1 PLK2 WDR59 MUC20 GATA6 SIN3B PNISR DUSP8 TRNP1 CYP26A1
CCN5 ISG20L2 SLC26A2 CADM2 IGBP1 NRBP2 UBXN11 ATP13A5 PTPN22 RAB3IP KLF13 TREML1 PIK3CA MYCL RAPGEF3 SCN3B FRMD4B BHLHE40 BEST4 TSPYL1 SOCS4 DFFA ZKSCAN5 ZC3H14 TOB1
OR4K17 FRMD1 CDK2AP1 MAFG COL1A1 RAI1 FOSL2 CAMSAP1 LBX2 CIC IFNAR1 TMEM40 WWP1 POU2F2 FLYWCH1 GASK1A ISX UGT2A1 CCDC93 STON1-GTF2A1L HIF1AN STING1 PIAS4 PPP1R3F CDPF1
DYNC1H1 CACNA1D FUT3 EMP2 THAP4 PLIN2 CBFA2T3 CES2 TRIM38 NLRP10 CHMP5 GREP1 FHDC1 RNF125 LLGL1 SIK2 HEG1 AGER SSX2 MYORG RAB31 FRMD8 TRPM6 RAB2B GHR
MICAL3 IER5 PINLYP ATP1B1 MEOX1 SBNO1 RRAGC KCTD6 OSER1 TBX2 ATG13 YTHDC1 TMED7-TICAM2 PCBP4 FTH1 PVR DDIT4 TMPRSS4 S1PR2 GCLM TENT5B BCL2L11 VCF1 SPRING1 NAT8
ARL8A SVOP PHLDA1 DUSP14 ECI2 CRCP ZCCHC10 WDR26 SMAD5 CABLES2 RAB43 TNRC18 CPAP MXD1 MSANTD1 CTSL MDK PRR11 KCNN4 ZDHHC9 DYRK1B ZNF445 VSIR RNMT CLIP2
NPNT NCMAP ZNF281 TLR3 C14orf132 TENT5A EEIG1 SLC43A2 HOXD11 CDKN1C ELAPOR1 NPFF USP48 MAFK NPIPA8 TSPAN2 LGALS7B CRYAB CAVIN1 GSR PBXIP1 CD63 INHA TRIM63 P2RY2
BAZ2A PDCD4 CADM1 ABHD8 FBN3 RGS2 SH2D4A CLIC4 PLEKHG2 FOLR2 CORIN CHST6 P2RY14 H4C15 OR4F15 GRB14 PGM2 CLEC1B MYT1 TOB2 E2F3 CCDC117 PERP NEDD9 CEP97
NUAK1 SEMA5A CYP4F3 MXI1 NKTR CCNG2 ARRDC3 SAP18 SLITRK4 SLC13A5 CEP295NL IQGAP2 FERMT2 DUS4L-BCAP29 TAF8 MBD4 STK17B NCF2 NOS1AP ACTG1 MSX1 CDH17 UNC119 TRIM8 UPF2
KCTD11 TERF2IP RLF DDB2 PPL TRIM32 LGSN LCK SYDE1 DEXI SYF2 MNX1 TMEM127 CLK4 RNF213 DUSP5 TVP23A SPOPL COBLL1 SH3RF2 CPT1A ARSI SEMA3B TRMT2A FGF1
LY6G6C KIF2C MYEOV HES7 PPP1R3G WIPI2 GARIN1B IFT122 H2BC1 GPR174 PTRHD1 MROH7 RC3H1 RAB6D HOXC8 FOXC1 TRIM46 ARFGAP3 SLC52A3 CSNK2B CENPT TBC1D10A DUSP4 PRKAR2B TRIM14
CUEDC1 ZNF726 TFRC RUSC1 ANKZF1 KDM3A C12orf57 MYH11 TYRO3 ZNF616 ZNF677 NCBP3 GRID1 SLC5A3 SPTLC2 PGLYRP4 GSN PRSS53 HTR1D PLA2G2F NFKBIA HOXC10 MORN4 VPREB3 BIN2
CENPO ZNF426 PRDM1 EPOR COL17A1 SIGLEC6 CBX4 MKNK2 CTNNBIP1 ZNF813 TBC1D9 NYNRIN SLC16A4 BICD2 PRR15L LHX4 SLC25A16 SLFNL1 FXYD3 SYNRG GOLGA8R JAG1 RHPN2 ZFP57 SLC6A12
TRAM2 PCM1 ASAH1 EFNB1 LTA PLK3 MIXL1 NAB2 BID CELSR2 ACTG2 ANKRD1 RIPOR2 MMAA MOGAT3 ZNF778 RAB24 UBXN1 BEST1 IRF1 FABP3 MED26 EFCAB10 EMP1 ZNF488
TMEM208 TMEM229B ADCY7 HR ZNF611 ZNF503 MYO6 WDR47 CPAMD8 BCORL1 PSG9 ATF3 TMEM131L INPPL1 ELF3 SKA1 RAB30 ZNF668 PRAP1 PDGFRB HCLS1 DCDC2 SAMD4B FIBCD1 LOC102724023
REPS1 SNRPN EGF SEPTIN4 BMP1 DAAM1 CHD8 VASN OSGIN1 PIKFYVE RNF222 ST8SIA3 PLP2 BIRC7 ITSN2 RNF10 ABL2 VWA3B LIME1 DDX27 PTPRZ1 SMG1 GOLGA8A MYADM YTHDF3
RBM17 BORCS6 CREBZF PPM1D TREH GFRA2 TPT1 KLHL28 NECTIN1 SUSD2 BRD10 PHLDA3 TBX3 HKDC1 STK38 BIRC3 SIRT7 HIP1R TMT1A CNOT6L CDC25A BTG1 TSLIG2 SEC14L1 IFT25
TLR6 TRIML2 TPM2 PRELP CXXC5 ADAMTS7 SERPINB9 DLEU7 C1QTNF1 ABCC3 POLR3GL RAB5B EPPK1 KLHL5 PINK1 MYBL1 ILRUN FBXW7 SMAD3 UPP1 KBTBD2 SLC25A34 ABHD4 LZTR1 ANKRD52
ZIM3 PIWIL3 ZNF320 DOCK11 PGC GPR37 CCNA1 RAB21 CCP110 MFAP1 NRP2 FBXO45 KRT1 ATXN1L GRIN2C SPG7 HSF2 PLAAT4 ABCA12 TCAP PPP1R12B TXLNA SRCAP CDKL3 RRM2B
DUS3L EPHA2 AMPD2 CALHM4 RPH3A EHD1 SLC31A2 DIP2A PIAS3 IRX5 SPTB MORN3 FDXR MTURN CST7 FBLN5 NPPB ARHGDIB EIF4B SPIN4 MDN1 STRC KRTDAP ITGB2 SMOX
SOST SLC22A11 MAP7D2 ABHD15 CEP152 CEP19 EIF4A3 MARVELD3 EGFL7 ZNF84 SMIM13 STOM CORO1C ARPC5L BBC3 ACE2 TULP3 NTN1 DTX2 POLR3D GCNT2 KCNJ14 ARL4C PPP1R15A TANC1
BCAR1 CSNK1D ZSCAN18 TLR7 OSBPL1A HES2 AKAP13 TTC9 HOXC4 MYRFL SYNJ2 RAB13 ZBTB7B TM4SF19 LIN7A ZNF331 RDH16 IFFO2 KEAP1 KRI1 THEM5 PLPP3 RNASE1 TRNAU1AP PTCH2
CBX2 CMTM4 INAFM1 GNAL SEPTIN8 SRXN1 CCDC30 ZNF106 TDRP MOBP NGDN CCN2 DTNB PSTPIP2 CLK3 HBEGF CCDC142 MFN2 KALRN CDC20B SULF2 TINCR PLEKHB2 TFIP11 SLC6A4
ATP6V1D DNAJB1 DUOXA1 CCDC116 TMUB2 ZNF574 ANKRD2 SLC45A3 INSL4 MAPKBP1 SLC52A1 APLP2 KMT2A MDM2 VANGL2 TCHHL1 C2CD3 BLOC1S3 MDM4 ATP5MG ARHGAP30 ZNF600 WIPF2 FAM13B SYVN1
FOXJ1 CCDC120 FOXJ2 GRHL3 TMC1 PMAIP1 LRRC42 KCNC4 ARHGAP5 HLA-DRB1 PNN SLC38A1 PPP1R14D PLAGL2 POTEC MNMIP1 TAPBP PPP1R2 PRRC2C CTSE PPP1R10 REEP2 FTL CREBRF EFHD1
SPTBN2 CASTOR2 TNNI3 HOXC13 BRD1 SLC12A8 NFATC1 GDF15 MYL4 MTCL2 DESI2 NPC1 MIER3 UBR4 RHOD DSC3 TMEM255B EPS8L1 PI4K2A PIWIL4 AQP3 WT1 AOPEP BTBD19 CHRNA4
PALM2AKAP2 SESN2 ABCB6 BCAM VPS4B AFF3 ASXL1 SCML1 GLUL BEND6 EMP3 PDLIM2 NUP210L MYPN RGCC ISM2 CPLANE1 LYNX1 NOTCH3 GMEB2 ARL6IP1 CRYBG2 ANKRD33B FBLIM1 SIAH2
SLC35A2 SLC4A11 FAXC TRIM71 SCTR FGFBP1 RPS23 GPR132 BFSP1 CD81 SLC41A1 PANO1 PRXL2A SHROOM4 DMGDH TEDDM1 OTUD6A PHYHIP GPR161 MED4 DSPP TNN BRD8 KAT6A C2CD2L
HECA IL34 ABI2 TIMP3 PHACTR1 TMEM107 POSTN FLII CAMSAP2 SLC7A11 SERTAD1 HOOK3 RB1CC1 PRKAB2 PNKD KMT2E HHIPL2 LUZP1 HP1BP3 KIF3C SMTN USP12 SULT1A3 GTSE1 SLC6A6
GLIS2 IGFBP7 ALPG RAB11FIP1 ADAM18 UCN TAC4 MYL9 RCC1 ZFP36L1 ASB6 BCL10 AJUBA UBXN7 CCSAP MTF2 ADIPOQ NDRG1 ATG2A CTNNAL1 UBASH3B ALS2 LONP1 POLH SLC7A8
RCSD1 ZBED1 PLD3 ANKFY1 FCGBP ESYT3 S100A7 NTAN1 STK17A RGS16 CLU TRPA1 PTTG1IP TEP1 SKIDA1 DEPP1 WSB1 MYL1 KDM5B CMBL BNC1 MCL1 CDKN2B CBX5 DTWD2
ZMAT3 GTF2H1 CGNL1 EXPH5 PEX10 LBHD1 PM20D2 ANKRD60 MCAM EPOP ZNF142 NINJ1 TAGLN GOLGA2 KLF8 PPP3CA SERPINE1 PRR20E ZNF646 LYPD3 STC1 ZFP2 UBALD2 AMOT TPD52
ID3 NR1H2 KDM4A FOXO1 S100A6 CUL4B ERVFRD-1 RELT ATP6V1A CALHM3 NANOS1 CARD6 AP3M2 TRIM13 ZNF354A TLE4 FAM110A ZNF286A DRAM1 FECH ZG16 DYNLT4 ZNF24 MASP2 NEDD4L
HOXC6 RNF17 TRIM35 MEAK7 C1orf198 EGLN1 PLCD3 GJD3 TNNC2 FAM111B SCEL ZFYVE19 SLC22A15 BICDL1 HIVEP2 NECTIN4 TMEM8B NANOGNB SYTL3 STX12 FRMD4A NKX2-5 KMT2B TUFT1 MAB21L4
ZNFX1 LY6G5B MKI67 RDH13 CCDC38 FZD2 CAPN2 NENF ITGAV UPF3A ECM1 KYAT1 TMEM59L S100A4 RPA4 SLC1A4 PHGDH PAX3 MYO15B GXYLT1 DDX3Y KCNH8 TNFRSF10B CEP43 CXXC1
GPATCH3 CDKN1B SVEP1 DNMT1 PEAR1 LRCH1 DCP2 PROSER2 ATG9B C2orf92 PALLD YPEL3 CSPG4 L1CAM TGM1 MYL7 ZBTB38 GPANK1 SLC30A1 PRKAG2 FAM162A CASP8AP2 CLSPN NCF4 SPTLC3
LAMP1 SPANXB1 DOK3 FNIP2 EMSY DUOX2 DAB2 SGK1 GRAMD1B BRD3 ST3GAL1 TMEM38A CLEC7A CDX2 MARCHF6 HRH4 STYK1 BSDC1 TCF7L1 BLCAP LAMC3 TNNT2 MYH15 FUT4 C2orf72
SACK1A FAT1 ZNF554 SLCO2B1 SLC27A1 TMEM265 STAT3 CFAP45 HIP1 ESPN RFX1 SLC9A5 LDLRAP1 MOB3C RHOBTB2 TRAK1 STK36 MLLT11 ZNF703 LENG9 ALPK3 RNF11 SERINC3 CSH1 HSPA4L
COMT CEP55 MOGAT1 DOCK8 MIGA1 NSD3 KPNA3 UPF3B TREML4 KRT17 CEP85 NUP50 CDH5 KCNK1 SNAP29 BMP4 SPATA16 KRT7 NME7 JCAD HEXIM1 GINS4 PDP2 NQO1 PLEKHM1
TOPORS FBXO2 SLC40A1 GRIP2 CBL SLU7 PALS1 DSG1 TXN2 DCAF12 GJB5 PCSK9 ABCC2 SOD1 ZBTB11 PEA15 DDIT4L MACF1 MPC2 IL6R CSNK2A2 KIF21A USP43 GFOD2 DGKD
NOTCH1 CD59 SOX4 VPS11 RARG AKAP12 CRLF1 TWSG1 SNX27 GAST TCF15 MARK4 BOD1L1 APOLD1 AKR1C1 SLC35E3 HERPUD1 STX3 FRG2 FAM13A ZNF329 TMEM184A S100A3 RSBN1 TARP
CLSTN2 CRIPTO WDR45 TUBB3 CIITA LIMK2 TP53INP2 LCOR SERTAD4 KRT14 GPR87 RILPL2 KIAA2012 MMP11 KIF13B CCDC102A NWD1 RPS6KA5 NFKBIZ DNMBP CALCOCO1 AKR1C2 PLEKHA1 ACBD3 PLEKHG3
GTF2A1 MELTF SLC20A1 MMP24OS MARCKS PPIF TAF6 KLHL42 GID8 WFS1 PLCB3 SIRPB1 GOLGA7 CDK11B MON1A ALDH2 IGF2R RAB14 CREBBP TBC1D28 TUBB2B IDS PGAP1 KCND1 DPP4
FUNDC2 ALPP PLCXD2 FOXO4 KDM2A GARRE1 ZNF114 POTEH GJB3 MEF2D TAX1BP1 RFESD CD24 GSTO1 DCTN5 CDK9 PNRC1 FST SETD1A STON1 LATS2 GAN NOSIP MMP24 GPR37L1
SPEG OTUD1 PDZK1 ETHE1 REXO2 SLC48A1 MAOA FAM90A24 GPRC5D EPHX1

Down-regulated or lower (1406):
AAAS, AACS, AARS2, AARSD1, AASDHPPT, AASS, ABCA7, ABCB10, ABCG2, ABHD10, ABHD2, ABLIM3, ABR, ACADS, ACBD6, ACER3, ACO2, ACOT7, ACSF3, ACSL1, ACSL4, ACSS2, ACTR6, ACY1, ADAM22,
ADAM8, ADAM9, ADAP2, ADAR, ADCY8, ADGRL1, ADI1, ADSL, AFAP1, AFG1L, AGA, AGAP1, AGFG1, AGL, AGPAT4, AGPAT5, AIDA, AIFM1, AK1, AK2, AKR1B10, AKT1, ALDH18A1, ALDH3A2, ALDH6A1,
ALDH9A1, ALG3, ALG5, ALG6, ALG9, ALKBH7, AMACR, AMDHD2, AMZ2, ANAPC10, ANAPC11, ANAPC16, ANAPC5, ANAPC7, ANGEL2, ANKEF1, ANKRD11, ANKRD31, ANKRD44, ANKRD6, ANO10, ANP32A, ANTKMT, ANXA2, ANXA6,
ANXA7, AP3S2, AP5B1, APBB2, APEH, APH1B, APOC1, APOL4, APRT, ARB2A, ARFRP1, ARHGAP10, ARHGAP11A, ARHGAP28, ARHGAP8, ARHGDIA, ARHGEF39, ARID3A, ARL13B, ARL15, ARL2, ARL6IP4, ARL6IP5, ARMC8, ARPC2,
ARPC4-TTLL3, ARPIN-AP3S2, ARRB1, ARV1, ASAH2B, ASAP1, ASB1, ASCL2, ASF1A, ASL, ASPH, ASPNAT, ASS1, ATAD3B, ATF6, ATF7IP2, ATG10, ATIC, ATP5F1E, ATP5IF1, ATP5MJ, ATP5PB, ATP5PO, ATP6V1B1, ATP6V1C2,
ATP6V1H, ATPAF2, ATPSCKMT, ATRAID, ATXN10, AVL9, B3GALT6, BABAM2, BAG1, BCR, BEX5, BFAR, BIRC6, BLOC1S1, BLOC1S4, BLOC1S5, BMP6, BMPR2, BOLA2B, BOLA3, BOP1, BPHL, BRCA2, BRK1, BTBD8,
BUB3, BZW2, C11orf24, C11orf98, C12orf56, C1GALT1C1, C1orf105, C1orf159, C1orf21, C1QTNF3, C1QTNF6, C22orf39, C2orf69, C6orf89, C8orf82, C9orf72, CA12, CAB39L, CACYBP, CALM1, CALR, CAMK2D, CAPN15, CAPN6, CASP6,
CAV1, CBR4, CCBE1, CCDC121, CCDC125, CCDC167, CCDC25, CCDC88A, CCDC90B, CCNH, CCNY, CCT4, CCT5, CCT6A, CCZ1B, CD47, CD72, CDC16, CDC42SE1, CDCA4, CDCA7, CDH10, CDK2AP2, CDK7, CDKAL1,
CEBPA, CEBPG, CENPE, CENPH, CENPM, CENPN, CEP135, CEP350, CEP63, CERS4, CERT1, CETN3, CFAP68, CFAP97, CFDP1, CHCHD1, CHCHD10, CHCHD7, CHD4, CHID1, CHLSN, CHMP4B, CHPF, CHTOP, CHURC1,
CHURC1-FNTB, CINP, CIRBP, CKMT1A, CLDN12, CLMP, CLNS1A, CLVS1, CLYBL, CMC1, CMSS1, CMTM8, CNBP, CNDP2, CNGB1, CNKSR3, CNPY2, CNRIP1, COA1, COA4, COA5, COBL, COL6A3, COL9A3, COLEC11,
COLEC12, COLGALT1, COMMD10, COMMD3, COMTD1, COQ3, COQ5, CORO2A, CORO7-PAM16, COX18, COX5A, COX7A2, COX7B, COX7C, COX8A, CP, CPT2, CRAT, CRYBA2, CSE1L, CSTB, CTBP1, CTPS1, CTRL, CTSC,
CUX1, CXorf49B, CYB561, CYB5R3, CYB5R5, CYP2F1, CYP4B1, CYRIA, CYSTM1, CYTIP, CZIB, DARS1, DAZAP1, DBI, DBNL, DBT, DCTPP1, DCUN1D5, DCXR, DDHD2, DDX1, DEGS2, DENND6B, DEPDC1, DERL1,
DESI2, DET1, DGCR2, DHCR7, DHODH, DHRS7B, DHRSX, DHX29, DHX32, DHX9, DICER1, DIP2B, DIPK1B, DIRAS3, DLAT, DLGAP3, DLX4, DMAC1, DMAC2L, DMXL2, DNAAF11, DNAAF5, DNAJA3, DNAJB11, DNAJC1,
DNAJC10, DNAJC16, DNAJC19, DNAJC30, DNASE1L2, DNM1, DNMT3L, DNPH1, DOCK1, DOCK9, DPAGT1, DPH5, DPH6, DPM3, DRG2, DTD1, DTNA, DTNBP1, DTYMK, DUS1L, DUSP13A, DUT, DYM, DYNLL1, DYRK4,
DZIP1, DZIP3, EBAG9, EBNA1BP2, EBPL, EDF1, EEA1, EEF1AKMT2, EEF1E1, EEF2KMT, EEFSEC, EFL1, EFR3A, EGR1, EHBP1, EHD3, EHMT1, EID1, EIF1, EIF1AX, EIF1AY, EIF2B3, EIF2B5, EIF3CL, EIF4A1,
EIF4G3, EIF5AL1, ELAC1, ELOVL6, ELP6, EMG1, ENGASE, EPB41L2, EPB41L3, EPCAM, EPRS1, EPX, ERLIN1, ERLIN2, ERMARD, ESD, ETFB, ETV6, EVL, EWSR1, EXOC5, EXOC6, EXOSC6, EXTL2, F11R,
FADS2, FAH, FAHD1, FAIM, FAM120A, FAM187A, FAM241A, FAM53B, FAM76A, FAN1, FANCE, FANCF, FARSB, FASN, FASTKD2, FBLN2, FBXL16, FBXL19, FBXO22, FBXO4, FBXO9, FCGRT, FDFT1, FER, FERMT1,
FGFR1, FHIT, FIG4, FIS1, FKBP3, FKBP4, FN3KRP, FNDC10, FNDC3B, FOXP1, FOXRED1, FOXRED2, FRA10AC1, FRG1, FRS3, FSAF1, FTCDNL1, FUCA2, FUOM, FURIN, FUT8, FXN, FYB1, FZR1, G2E3,
GABRA3, GALK2, GALNT1, GALNT11, GALNT3, GALNT6, GALT, GAMT, GAS2, GAS6, GATA3, GATAD1, GATD3, GCA, GCM1, GCSH, GDI2, GEMIN5, GET4, GFUS, GGACT, GINS1, GINS2, GK, GKN1,
GLO1, GLYAT, GMFB, GMPS, GNA12, GNB1, GNB4, GNPAT, GON7, GOSR2, GPAA1, GPAM, GPCPD1, GPHN, GPN3, GPRC5B, GPX8, GREB1L, GRHL1, GRK3, GRSF1, GSDME, GTF2B, GTF2F2, GTF3A,
GTPBP6, GUCY1A2, GUF1, GUK1, GULP1, GYG1, H1-0, H1-10, H1-2, H2AC20, H2AJ, H2AZ1, H3-3B, HACD2, HADH, HAGH, HBB, HDDC3, HEATR1, HEATR3, HEBP2, HEMK1, HEPH, HEPHL1, HERC3,
HGH1, HGSNAT, HIF1A, HIGD1A, HLTF, HMBS, HMGA1, HMGN1, HMGN2, HMGN3, HMGN4, HMGN5, HMMR, HNRNPA1, HNRNPC, HNRNPD, HNRNPDL, HNRNPR, HPDL, HPSE2, HSP90B1, HSPA14, HSPA8, HSPA9, HSPD1,
HSPE1, HTATSF1, HUNK, IARS1, IARS2, IDE, IDH2, IGFLR1, IGSF9B, IL17D, IMP4, IMPA2, IMPACT, INSIG1, IQCE, IQGAP1, IRAK1BP1, IREB2, ISCA2, ITFG1, ITGB3BP, ITPK1, ITPR2, JTB, KANK4,
KANSL1, KBTBD3, KHDC1L, KIAA0319L, KIAA1217, KIF14, KLF15, KLHL12, KLRG1, KNOP1, KRABD1, KTN1, KYAT3, LACTB2, LAMA5, LAMB1, LAMC1, LAMTOR2, LAP3, LAPTM4B, LARP1, LARS1, LDHB, LDHD, LDLR,
LDLRAD3, LEMD2, LEPROT, LEPROTL1, LGALS12, LGALS16, LIFR, LIPT2, LMBR1, LMF1, LMNB1, LMNB2, LONP1, LONP2, LPCAT1, LRBA, LRPAP1, LRRC14, LRRFIP1, LSM4, LSM5, LSM6, LSM8, LTBP1, LVRN,
LY6E, LYPLA1, LYPLAL1, LYRM4, LYRM7, MACROD1, MAD2L1, MAGEF1, MALSU1, MAN2A1, MANF, MAP2K5, MAP2K6, MAP3K4, MAP7D3, MAPK12, MAPKAP1, MARCHF1, MCM5, MCM6, MCRIP1, MCRIP2, MCTS1, MDC1, MDH1,
MDH2, MECR, MED12, MED12L, MED16, MED7, MED8, MEIS1, METRN, METTL15, METTL26, METTL6, MFAP5, MFF, MFSD1, MFSD6, MGLL, MGMT, MGST3, MIA3, MICALL2, MICOS10, MICOS13, MITF, MKKS,
MKS1, MLLT10, MLST8, MLYCD, MMAB, MMP19, MMUT, MOB3B, MOCS1, MPC1, MPLKIP, MPP3, MPPE1, MRFAP1, MRPL11, MRPL12, MRPL13, MRPL15, MRPL16, MRPL19, MRPL20, MRPL21, MRPL23, MRPL24, MRPL3,
MRPL30, MRPL36, MRPL40, MRPL48, MRPL52, MRPL57, MRPL58, MRPS10, MRPS16, MRPS17, MRPS18B, MRPS18C, MRPS21, MRPS23, MRPS31, MRPS7, MRPS9, MRRF, MSI2, MTAP, MTDH, MTFP1, MTFR1, MTG1, MTHFD1,
MTHFD2L, MTIF2, MTIF3, MTLN, MTMR6, MTR, MTRR, MVB12A, MXRA7, MYCBP, MYCBP2, MYH10, MYO10, MYO1B, MYO5B, MYO7A, MYO9A, MYO9B, MYRIP, NAA10, NACA, NAE1, NAGK, NAPRT, NASP,
NAT10, NAT14, NAV1, NBDY, NCAM1, NCAPD3, NCBP1, NCBP2AS2, NCLN, NDFIP2, NDUFA10, NDUFA13, NDUFA3, NDUFA6, NDUFA7, NDUFAF1, NDUFAF2, NDUFAF3, NDUFAF8, NDUFB4, NDUFB5, NDUFB8, NDUFC2, NDUFS7, NDUFV1,
NDUFV3, NECTIN4, NEK3, NEK6, NEMF, NFKB1, NGLY1, NHLRC3, NHP2, NHS, NIFK, NIPSNAP2, NIT2, NKAP, NKD2, NKX6-2, NLRP2, NME1, NME6, NMI, NOL10, NOP10, NPC2, NPIPA3, NPLOC4,
NPM1, NPRL3, NR3C1, NR6A1, NRIP1, NSMAF, NSMCE1, NSMCE3, NSMCE4A, NT5DC1, NT5M, NUBPL, NUDT14, NUDT16, NUDT8, NUP37, NUP88, OARD1, OAZ1, OLA1, OMA1, OSBPL10, OSGEP, OSGEPL1, OTOR,
OXA1L, OXLD1, OXNAD1, PAFAH2, PAGR1, PAICS, PAIP1, PAPOLA, PAPSS1, PAQR3, PARD3, PARK7, PARN, PARP8, PAWR, PBLD, PBRM1, PCCB, PCDHB11, PCDHB13, PCDHB2, PCDHB9, PCLAF, PCSK6, PCYOX1L,
PCYT2, PDAP1, PDCD5, PDE4DIP, PDGFA, PDIA4, PDIA6, PDSS2, PDXK, PEBP1, PEMT, PEPD, PET117, PEX19, PEX39, PFKL, PFN1, PFN2, PGP, PGRMC1, PHACTR4, PHF14, PHF20L1, PHKB, PHKG1,
PHPT1, PHYH, PI4K2B, PIEZO1, PIGM, PIGT, PIGY, PIK3CB, PIKFYVE, PITPNA, PKIB, PLBD2, PLCB1, PLCB2, PLOD3, PLS3, PLXDC2, PMM1, PMPCB, PNPO, POC1A, POGLUT1, POLA2, POLD2, POLE2,
POLR1B, POLR2K, POLR2L, POLR3B, POLR3G, POLR3K, POP5, POPDC3, POT1, PPA1, PPA2, PPARG, PPIP5K2, PPM1L, PPP1CC, PPP1R35, PPP1R9A, PPP2R3A, PPP3CA, PPP6R3, PRDX2, PRDX4, PRG2, PRKAR1B, PRKAR2A,
PRKCSH, PRMT6, PRPF38B, PRPSAP1, PRSS16, PRTG, PSIP1, PSMA7, PSMC2, PSMD1, PSMD14, PSMD6, PSMD7, PSME3, PSME3IP1, PSMG1, PSTPIP1, PTBP2, PTCD2, PTGES2, PTGES3, PTK2, PTMA, PTN, PTPN18,
PTPRA, PTPRF, PTRH1, PUS1, PUS7L, PWWP3A, PXMP4, PYCARD, PYCR1, PYCR3, PYM1, PYURF, QDPR, QRSL1, QSOX1, R3HDM1, RAB2A, RAB40B, RAB7A, RABL6, RAD50, RADX, RALY, RAN, RAP1GDS1,
RAPGEF1, RARS1, RASGRF2, RASSF7, RBFA, RBIS, RBKS, RBL1, RBM14-RBM4, RBM3, RBM47, RBMX, RBPMS, RBX1, RCN1, RDH11, RDX, REEP5, RELL2, RER1, RERG, REST, RHEB, RIN3, RIOK2,
RMI1, RMND5B, RNASEH1, RNASEH2A, RNASEH2B, RNF103-CHMP3, RNF13, RNF130, RNF141, RNF145, RNF181, RNF187, RNF32, RNF7, RNF8, RNPEPL1, ROBO1, ROPN1L, RP9, RPA3, RPL17-C18orf32, RPL19, RPL27, RPL28, RPL31,
RPL36, RPL37, RPL5, RPL6, RPL9, RPN2, RPP25, RPS15A, RPS25, RPTOR, RPUSD1, RRM2, RRP36, RRP7A, RSRC1, RSU1, RTCA, RTL8A, RTL8B, RTN4, RTN4IP1, RTRAF, RUVBL1, RWDD4, RXRA,
RXYLT1, S100A10, SAE1, SAPCD2, SCAMP1, SCD, SCFD2, SCO1, SDF4, SDHAF3, SDK1, SDK2, SEC11A, SEC22B, SEC23A, SECISBP2, SELENOH, SEMA3A, SEMA6A, SENP1, SENP6, SEPHS2, SEPTIN10, SEPTIN11, SEPTIN14,
SEPTIN6, SEPTIN7, SEPTIN9, SERBP1, SERF2, SERPINA2, SESTD1, SET, SETBP1, SF3A3, SFPQ, SFXN1, SFXN2, SGO2, SH3BGRL, SH3GL3, SH3GLB2, SH3KBP1, SHISA5, SHPK, SIGIRR, SIGMAR1, SKAP2, SKIC3, SLAIN1,
SLC10A7, SLC12A2, SLC15A4, SLC16A3, SLC19A1, SLC22A31, SLC25A10, SLC25A11, SLC25A12, SLC25A13, SLC25A15, SLC25A21, SLC25A23, SLC25A38, SLC29A1, SLC29A2, SLC29A3, SLC33A2, SLC35A1, SLC35A4, SLC35B1, SLC35C1, SLC35E2B, SLC37A4, SLC38A1,
SLC38A10, SLC39A10, SLC39A11, SLC39A6, SLC39A8, SLC5A2, SLC66A2, SLC66A3, SLC6A15, SLC6A19, SLC6A9, SLC7A2, SLC7A7, SLCO4A1, SLF1, SLIRP, SLPI, SLX1A, SLX1B, SLX9, SMAP1, SMARCA2, SMARCC1, SMARCE1, SMDT1,
SMIM1, SMIM19, SMIM20, SMIM26, SMIM7, SMYD3, SNAPC5, SND1, SNRPB2, SNRPD2, SNRPE, SNRPG, SNU13, SNUPN, SNX17, SNX2, SNX4, SNX5, SOAT1, SORBS2, SORD, SOX12, SPATA13, SPATA24, SPCS1,
SPRYD4, SQLE, SRBD1, SRD5A3, SREBF1, SREBF2, SRFBP1, SRP54, SRPRB, SRSF2, SRSF3, SRSF7, SRSF8, SSBP1, SSBP2, SSNA1, SSU72, ST3GAL2, STAG3, STARD10, STARD3NL, STARD4, STEAP1, STMP1, STOML1,
STOML2, STRA6, STRBP, STXBP2, STXBP4, SUB1, SUCLG2, SUPT3H, SUSD1, SVIP, SYCP2, SYCP3, TADA2A, TAF1B, TAMM41, TARS2, TATDN1, TATDN2, TATDN3, TBC1D22A, TBC1D5, TBCA, TBL2, TCEAL4, TCERG1,
TCF12, TCF7L1, TCF7L2, TCHP, TCP1, TCTN3, TEDC1, TENM3, TERF1, TFB1M, TFDP2, TFF1, THAP10, THAP3, THAP7, THEM4, THEM6, THOC7, THRAP3, TIA1, TIGD5, TIMCC, TIMELESS, TIMM10, TIMM8B,
TIMM9, TIMMDC1, TKFC, TLCD1, TLE1, TLK1, TLK2, TM7SF2, TM7SF3, TMA16, TMA7, TMBIM4, TMCO1, TMED1, TMEM101, TMEM106B, TMEM120A, TMEM126B, TMEM129, TMEM138, TMEM141, TMEM14C, TMEM167A, TMEM18, TMEM183A,
TMEM191B, TMEM191C, TMEM200B, TMEM203, TMEM230, TMEM260, TMEM35B, TMEM50B, TMEM53, TMEM70, TMEM74, TMPO, TMTC4, TNIK, TNNT3, TOMM40L, TOP1, TOX4, TPCN2, TPGS2, TPM1, TPM3, TRA2B, TRAPPC2L, TRAPPC6A,
TRAPPC9, TRERF1, TRIOBP, TRMT112, TRMT1L, TSEN15, TSPAN3, TSPAN4, TTC1, TTC12, TTC32, TUBE1, TUBGCP5, TXN2, TXNDC17, TXNL4A, TXNRD3, TYW1, U2SURP, UBA5, UBAC2, UBE2D2, UBE2E2, UBE2F, UBE2L3,
UBE3D, UBL4A, UBLCP1, UBTF, UBXN2B, UCK2, UGDH, UGGT1, UGGT2, UNC13B, UNC50, UQCC3, UQCC5, UQCC6, UQCR10, UQCRFS1, UQCRQ, UROS, USP34, USP40, VAMP8, VASP, VCP, VDAC1, VHL,
VMP1, VPS26B, VPS26C, VPS33B, VPS35, VPS35L, VPS8, VSIG2, VWA1, WAC, WASHC5, WDFY3, WDR12, WDR33, WDR4, WNT7B, XPO7, XPOT, XRCC5, XRCC6, XTBD1, XXYLT1, XYLB, XYLT1, YDJC,
YEATS4, YIF1A, YIPF2, YTHDF2, YWHAE, YWHAH, YWHAZ, ZBTB3, ZBTB33, ZCCHC9, ZCWPW2, ZDHHC2, ZDHHC4, ZFX, ZMYM4, ZMYND11, ZNF214, ZNF260, ZNF397, ZNF423, ZNF43, ZNF512B, ZNF593OS, ZNF658, ZNF704,
ZNF771, ZNF83, ZNHIT6, ZNRD2, ZNRF1, ZRANB3

Gene list: GSE216043 7 V 2 CISPLATIN HUMAN
Study: GSE216043
